Organism: Mus musculus
Source: Enrichr library RNAseq Automatic GEO Signatures Mouse
Set type: genes differentially expressed between conditions of a GEO RNA-seq study

Up-regulated or higher (250):
9930111J21Rik2, Abca1, Abcc4, Abhd2, Abtb2, Acan, Adam17, Adam9, Adamts9, Adamtsl3, Adgrg1, Afap1l2, Agt, Aldh18a1, Aldh1l2, Angpt2, Apobec3, Arhgap19, Arhgap22, Arhgap31, Atf3, Atxn1l, B3gnt5, Bach1, Bag3,
C4b, Cacng4, Capn5, Cask, Casp7, Cav1, Cavin4, Cbl, Ccdc6, Cd44, Cdh20, Cdk2, Cdv3, Chadl, Chaf1a, Chd7, Chst11, Chst3, Ckap2, Clec1a, Clic1, Cmtm3, Cnn3, Cntn1, Cobll1,
Col11a1, Col16a1, Col4a1, Col4a2, Coro1c, Cpne3, Csf1, Cspg4, Csrnp1, Ctla2a, Cttnbp2nl, Ddias, Ddr1, Ddx43, Dennd2a, Dlg5, Dynlt1f, Edem1, Egfr, Eif2ak2, Elovl1, F2r, Fam114a1, Fam76b, Farp1,
Fbn1, Fbn2, Fkbp5, Fn1, Foxm1, Frmd7, Frrs1, Fubp3, Garre1, Gm15982, Gm2810, Gm5641, Gpr31b, Gpsm2, Gpx3, Grid2, H2-T13, Haus6, Hhipl2, Hif1a, Hip1, Hmgb2, Hmox1, Il1rap, Inava,
Irf1, Irf8, Itga1, Itgav, Jak2, Jun, Kcnd3, Klhl6, Knop1, Lamc1, Lbh, Lcorl, Lhfpl3, Limd1, Lims1, Litaf, Lrp5, Lrrc8a, Marcksl1, Matn4, Megf6, Mfsd1, Mlkl, Mmp15, Mmp16,
Mpzl1, Mroh3, Msn, Msrb3, Myh9, Myo9b, Myt1, Nav1, Neo1, Nhlrc3, Nid1, Nkx2-2, Nkx3-2, Myc, Notch1, Npas3, Npc1, Olfm2, Olig2, Or2v1, P2rx7, Palld, Papss1, Parp10, Parp12,
Pcdh17, Pde3a, Pde3b, Pdgfra, Pik3r1, Plekha2, Plod1, Plod2, Ppfibp1, Ppp1r15b, Prokr1, Pros1, Proser1, Prrx1, Ptbp1, Ptgfrn, Pxn, Raver1, Reep3, Rell1, Ret, Rev3l, Rhoj, Rrbp1, Rsu1,
Sall3, Sbf2, Sbno2, Scamp2, Scrg1, Sema3d, Sema4c, Sema5b, Sema6a, Septin2, Serpine1, Setdb2, Sh3glb1, Sipa1l2, Slc27a6, Slc30a7, Slc38a2, Slc41a2, Slc44a2, Slc7a1, Slc7a5, Snx18, Socs3, Sox10, Sox3,
Sp1, Spata13, Spon1, Spry1, Spsb1, Stard13, Sulf2, Susd5, Susd6, Taf9b, Tagln2, Tanc1, Tedc1, Tgfa, Tgm1, Tmem132d, Tnpo1, Top2b, Traf4, Traf6, Trib1, Trim21, Trim25, Trp53inp1, Ttc28,
Twf1, Txnrd1, Ugdh, Upp1, Usp24, Vangl2, Vash1, Vav2, Vcan, Vezf1, Wasf2, Washc5, Wdr26, Wipf1, Xkr5, Xylt1, Ybx1, Zbed3, Zdhhc2, Zeb1, Zfp24, Zfp521, Zfp628, Zfp652, Zxda

Down-regulated or lower (250):
Lzts3, Tusc2, Atp5mk, Pnck, Maob, Coro1a, Acot13, Ube2w, Serp2, Egr4, Slc39a12, Fam131a, Gabrg1, Stx1a, Mgst3, Ntaq1, Arl3, Nwd2, Mpv17l, Cyp4f15, Cox4i1, Fbxl16, Kcnip4, Sowaha, Ephx4,
Phyhip, Olfml1, Mturn, Ccnh, Umad1, Ift20, Acyp2, Arhgap15, Kifc2, Nkain4, Ankrd34b, Plppr3, Snx16, Ankrd13d, Tmem126b, Cox7a2, Vti1b, Ltk, Mea1, Ndufb10, Slc25a14, Nop10, Chchd7, Vstm2l, Gng13,
Chchd6, Trim46, Mrpl41, Klhl9, Btbd3, St6galnac6, Lpcat4, Ctxn2, Ift38, Zfp239, Cops7a, Serpinb1a, Aldh2, Gls2, Rnf227, Gpr37, Kctd13, Ldhb, Fgf13, Clec10a, Ramac, Zfp180, Rph3a, Araf, Aspa,
Cdc42ep2, Armcx1, Cacnb3, Gulp1, Atp5mj, Vsnl1, Tomm40l, Ydjc, 5730409E04Rik, Fgf9, Fbxo9, Rgs14, Timm8b, Pdp1, Shank3, Crym, Mien1, Ndn, Prkcg, B3gnt2, Zfp1006, Rbp4, Itpka, Cfap90, Npas4,
Nat1, Paip2, Kctd1, Impact, Gzmk, Dnajc15, Ca11, Hdac11, Gm17538, Cox7b, Ablim3, Acyp1, Abcc8, Ralyl, L3mbtl1, Hpca, Actr3b, Rell2, Necab3, Capn12, Coa3, Rasl10b, Dctn3, Supt4a, Klhl4,
Izumo4, Hnmt, Coq2, Gsta4, Fgf10, Gm2026, Bnip3l, Nipsnap1, Caly, Atxn7l3, Prodh, Cd209a, Mat2b, Fsd1, Bend6, Gabrd, Gm13238, Ncoa4-ps, Kcnip2, Spryd7, Fkbp3, Mkks, Ctxn1, Gm14391, Cbfa2t3,
Rhbdl1, Aip, Crhr1, Gm11627, Cox6c, Lrfn5, Otof, Fxyd1, Tbc1d30, Cbx7, Sgtb, Lamtor5, Hdhd3, Pnma2, Gid4, Mtus2, Kcnj9, Extl1, Qdpr, Ndufb3, Sgpp2, Zfr2, Gpr12, Gm20878, Gm6563,
Rapgef4, Camkv, Nppc, Mapk3, Marf1, Sybu, Nr4a3, Calb1, Ptpn5, Smim17, Adcy8, Abhd3, Gnb5, Ar, Zfp988, Ca2, Cd209b, Tmem218, Cldn10, Rpusd1, Pvalb, Ppp1r11, Camk2n1, Plekhh1, Synpr,
Sirt3, Tceal1, Psd, Gmnc, Cbr1, C1qtnf4, Gm20939, Tomm7, Sncb, Stau2, Sms, Dnajb2, Lypd6, Dlk2, Aifm3, Sytl2, A830018L16Rik, Synj2, Dnaja4, Chordc1, Ap1ar, Zcchc18, Tubg2, Prxl2b, Ciao1,
Senp8, Unc13c, Nyap2, Scg5, Tsr2, Ndufaf5, Fcho1, Ndufa5, Amd1, AI413582, Tmem205, Jph4, Atp6v1f, Use1, Abhd8, Crebl2, Mlc1, TMEM28, Tmt1a, Hebp1, Cox17, Kcnv1, Hprt1, Gabra5, Pcp4

Gene set: Anti-Pd-L1 Antibody Direct Abscopal GSE111806 1
Study: GSE111806
